Gene set: Novel Dna Modification Esc GSE71866 1
Species: Mus musculus
Database: Enrichr library RNAseq Automatic GEO Signatures Mouse
Study: GSE71866
Set type: genes differentially expressed between conditions of a GEO RNA-seq study

Up-regulated or higher (249):
A2m, Abhd4, Ablim1, Acad11, Acsf2, Adamts9, Add3, Adgrg1, Adnp, Aff1, Ahnak, Aire, Akap13, Amer1, Ankhd1, Ankrd52, Ano3, Anpep, Anxa2, Anxa8, Aoc3, Aox4, Apaf1, Aqp3, Arfgef2,
Arhgap28, Bnc1, Atad2b, Atp11a, Atp1b2, Atp6v0a4, Atp7a, Baiap2l1, Baz2a, Baz2b, Bcas3, Bcorl1, Btbd7, Btg2, Cd109, Cd84, Cdon, Celf5, Cep350, Cercam, Chrnb4, Cnot1, Cntln, Coro2a, Cplane1,
Cpt1a, Crebl2, Cyfip2, Cyp2s1, Ddr2, Dennd2b, Dennd5a, Dgkq, Dip2b, Dlg5, Dnaaf9, Dnah10, Dnah2, Dsg2, Dsp, Dst, Dstyk, Elf4, Epas1, Epb41, Epb41l1, Ephx1, Ern1, Ero1a, Etl4,
Etnk1, Exoc4, F5, Fah, Fam81a, Fbxl20, Fgd6, Flnb, Fn1, Foxo3, Fryl, G430049J08Rik, Gabbr1, Garem1, Gbf1, Glg1, Gm10052, Gm16439, Gm1866, Gm4202, Gm5446, Gm5913, Golgb1, Grik3, Grin1,
Grk3, Heca, Herc1, Herc2, Hivep1, Hmcn1, Cpd, Htt, Huwe1, Hyal1, Hydin, Igf2r, Inppl1, Iqgap1, Itgb3, Itpr1, Itpr3, Kank1, Kat6b, Khnyn, Kif13b, Kif16b, Kif1a, Kif1b, Kit,
Klf9, Kmt2c, Kntc1, Lmtk2, Lpin1, Lrba, Lrrc15, Luzp1, Macf1, Man2b1, Map3k15, Map3k3, Med12, Med12l, Micall1, Mlxip, Mrip-ps, Mycbp2, Myo1e, Narf, Nbas, Ncoa2, Ndrg1, Ndrg2, Nectin4,
Nf1, Nfam1, Nid1, Nos1, Notch3, Npnt, Nptxr, Obscn, Otog, P4ha1, Padi2, Parp4, Pde4a, Pde8a, Pdpr, Peak1, Pgm2, Phactr4, Phka1, Plekha6, Plekhh1, Plekhh2, Pm20d1, Ppl, Prdm2,
Prickle2, Pkd1, Ptpn13, Ptpn14, Ptpn6, Tns1, Pygl, Rab11fip1, Rab11fip5, Ralgapa2, Ralgps1, Rap1gap2, Rbpj-ps3, Rcan3, Rgs14, Rassf4, Ripor1, Rnf128, Rnf213, RP24-313C11.3, Rreb1, Sbf2, Scml2, Sema5a, Slc12a7,
Slc1a1, Slc2a3, Slc41a1, Slc43a3, Slc4a11, Smc1b, Sorbs1, Spag9, Spg11, Srcap, Add1, Srgap2, Srgap3, Ssh2, Stag3, Stard9, Susd4, Susd6, Syne2, Synm, Tanc2, Tap1, Tbc1d24, Tbc1d8, Tctn1,
Tdrd7, Tead4, Tef, Tgfbr3, Tmem231, Tmem72, Tnk1, Trim56, Trim7, Ttll6, Tub, Ubr4, Unc13b, Usp26, Usp48, Vcl, Vps13b, Vps13c, Vps13d, Wdr35, Xpr1, Zbed6, Zfp978, Zzef1

Down-regulated or lower (250):
Abracl, Accsl, Ahsa1, Akr1b1, Akr1b8, Alyref, Apela, Apex1, Atf4, Atp1a4, Atp5mg, Atp5po, Basp1, Bccip, Btf3, Bzw2, C1qbp, Casq1, Ccdc137, Ccnd2, Cd59b, Cdc26, Cdk2ap1, Cdkn1c, Chchd1,
Chchd2, Chchd4, Cks1b, Clns1a, Clta, Cnbp, Cnpy2, Commd2, Cops9, Cox11, Cox16, Csrp2, Cwc15, Cwc27, Dcun1d5, Ddc, Ddx18, Dhrs4, Dmrt1, Dnaaf2, Dnajc15, Dnajc19, Dph3, Dpy30, Ebna1bp2,
Egr1, Eif1b, Eif4a1, Emb, Emg1, Eno3, Enpp3, Epcam, Exosc1, Exosc3, Exosc7, Fbxo22, Fcf1, Fdx2, Fgf17, Fiz1, Fnta, Foxp1, Fth1, Fzd7, Gadd45a, Gap43, Gar1, Gbx2, Gdf3,
Ggct, Glod5, Gm10163, Gm29216, Gm3650, Gm8355, Gna14, Gsta4, H2az1, H3f3a, Hmga1b, Hmgb2, Hmgn2, Hspe1, Ifrd1, Igbp1, Irf2bp2, Kti12, Larp7, Lefty1, Lefty2, Llph, Lsm3, Lsm6, Lyar,
Magoh, Maz, Med30, Mrpl11, Mrpl13, Mrpl16, Mrpl18, Mrpl20, Mrpl21, Mrpl22, Mrpl3, Mrpl30, Mrpl46, Mrpl47, Mrps16, Mrps18b, Mrps35, Mrto4, Msantd3, Msrb2, Mtres1, Mycn, Naca, Ndufa5, Ndufaf2,
Ndufb5, Ndufs3, Nhp2, Nme1, Nop16, Npm3, Nr0b1, Nudt19, Olig2, Ostc, Parl, Pdcd5, Pdgfc, Pfdn1, Phax, Phf5a, Pigp, Pim2, Pipox, Pla2g1b, Plac8, Polr1d, Polr1h, Polr2h, Polr2m,
Polr3d, Pomp, Pop4, Ppa1, Ppib, Prdm1, Prmt1, Psma7, Psmb4, Psmg2, Ptma, Pttg1, Ran, Ranbp1, Rangrf, Rbm8a, Rbmxl1, Rbx1, Rexo2, Rfc4, Rhox6, Rpf2, Rpgrip1, Rpl10l, Rpl14,
Rpl14-ps1, Rpl22l1, Rpl24, Rpl36a-ps3, Rpl36al, Rpl39l, Rpl4, Rpl9-ps6, Rpp30, Rps13, Rps23, Rps25, Rps25-ps1, Rps27a, Rps27l, Rps3a3, Rps7-ps3, Rragb, Rrp15, Runx2, Sbds, Sdhd, Sec61b, Selenoh, Serbp1,
Sf3a3, Spp1, Slc27a2, Slirp, Smarce1, Snrnp27, Snrpd1, Spink1, Spry2, Srsf9, Ssbp1, Ssr2, Stmn2, Sub1, Sulf1, Sumo3, Surf1, Surf2, Tcfl5, Tdrd12, Thg1l, Timm8b, Timm9, Tma7, Tmem126a,
Tmsb4x, Tnnt1, Tomm5, Tomm7, Tpm1, Trap1a, Trappc4, Trh, Tspan8, Ttc27, Txndc17, Txnl4a, U2af1, Ufc1, Umps, Uqcrfs1, Vim, Vma22, Vti1b, Vwa3b, Wdr74, Yars2, Ybx3, Znhit3, Znhit6
